Gene list: BRD-A26032986_-666_MCF7_6.0_h_10.0_um
Species: Homo sapiens
Database: Harmonizome dataset LINCS L1000 CMAP Signatures of Differentially Expressed Genes for Small Molecules
Set type: small molecule perturbation
Association: gene-small molecule associations by differential expression of gene following small molecule perturbation
Measurement: gene expression by L1000 assay

Increased expression (17):
1060P11.3 AEBP1 AMIGO2 CNPY3 FABP7 HMGCR HMGCS1 INSIG1 LDLR PCSK1 PLK2 RCAN1 SCGB1D2 SCGB2A2 ST6GAL1 TFAP2A VTCN1

Decreased expression (12):
- APLP2 (amyloid beta precursor like protein 2)
- BAG3 (BAG cochaperone 3)
- CDC42EP3 (CDC42 effector protein 3)
- FERMT1 (FERM domain containing kindlin 1)
- HSPB8 (heat shock protein family B (small) member 8)
- ID1 (inhibitor of DNA binding 1)
- KCNJ15 (potassium inwardly rectifying channel subfamily J member 15)
- STX1A (syntaxin 1A)
- UBE2S (ubiquitin conjugating enzyme E2 S)
- VCAN (versican)
- WFDC2 (WAP four-disulfide core domain 2)
- ZNF652 (zinc finger protein 652)
